BD-18-FM58_0.1uM
Homo sapiens, Harmonizome dataset NIBR DRUG-seq U2OS MoA Box Gene Expression Profiles

Dose=0.1uM, Auy954, S1PR1 agonist;Lysophospholipid edg1 (S1P1) Receptor Agonists targeting S1PR1 (Novartis, 11259583)

Link: https://pubchem.ncbi.nlm.nih.gov/compound/11259583
Set type: drug perturbation
Association: gene-drug perturbation associations by differential expression of gene following drug perturbation
Measurement: gene expression by RNA-seq

Increased expression (19):
- TIMM8B (translocase of inner mitochondrial membrane 8 homolog B)
- UBC (ubiquitin C)
- EIF3H (eukaryotic translation initiation factor 3 subunit H)
- LOC112694756 (uncharaterized LOC112694756)
- VIM (vimentin)
- DMKN (dermokine)
- MRPL37 (mitochondrial ribosomal protein L37)
- RPS11 (ribosomal protein S11)
- NME1-NME2 (NME1-NME2 readthrough)
- MYL2 (myosin light chain 2)
- MCM4 (minichromosome maintenance complex component 4)
- KRT81 (keratin 81)
- RPL28 (ribosomal protein L28)
- TMEM147 (transmembrane protein 147)
- IDH3A (isocitrate dehydrogenase (NAD(+)) 3 catalytic subunit alpha)
- RPL31 (ribosomal protein L31)
- NDUFA11 (NADH:ubiquinone oxidoreductase subunit A11)
- FBXW5 (F-box and WD repeat domain containing 5)
- CPA4 (carboxypeptidase A4)

Decreased expression (4):
- RAD54L2 (RAD54 like 2)
- DHRS2 (dehydrogenase/reductase 2)
- LONP1 (lon peptidase 1, mitochondrial)
- CD44 (CD44 molecule (IN blood group))
